Organism: Homo sapiens
Source: Enrichr library LINCS L1000 Chem Pert
Set type: genes differentially expressed after treatment with a drug or compound
Resource: https://clue.io/

Up-regulated or higher (12):
- HSP90B1 (heat shock protein 90 beta family member 1)
- PHGDH (phosphoglycerate dehydrogenase)
- PRPF18 (pre-mRNA processing factor 18)
- RAD50 (RAD50 double strand break repair protein)
- PRCP (prolylcarboxypeptidase)
- C11orf71 (chromosome 11 open reading frame 71)
- CCDC59 (coiled-coil domain containing 59)
- FOXC2 (forkhead box C2)
- BSPRY (B-box and SPRY domain containing)
- ELF5 (E74 like ETS transcription factor 5)
- DICER1 (dicer 1, ribonuclease III)
- IGHM (immunoglobulin heavy constant mu)

Down-regulated or lower (5):
AKTIP, ALDH6A1, CASKIN2, ERG28, NTRK2

Gene list: CPC006 A375 6H-manumycin a-10.0
